estradiol_mouse_hematopoietic stem cells (HSCs)_GSE52711_ligand:96
Mus musculus, Enrichr library Ligand Perturbations from GEO

Study: GSE52711
Set type: genes differentially expressed after treatment with a ligand
Resource: http://www.ncbi.nlm.nih.gov/geo/

Up-regulated or higher (333):
Selp, Psmb8, Rpl36al, Mdh2, Cenps, Gm5523, Phb1, Hnrnpa3, Ehd4, Ptbp1, Clspn, Mlkl, Pabpc4, Snora7a, Sell, Npm1, Sec61a1, Ssr4, Eif4a1, Rrm1, Taf1d, Hspa8, Slc7a5, Alg8, Topbp1,
Fam111a, Ywhah, Snrpd2, Hnrnpd, Tfdp1, Acox1, Tcp1, Uchl5, Atp5mc1, Cbx5, Rpn1, P4hb, Rnaseh2b, Coro2a, Arhgdia, Ppia, Cnbp, Hnrnpu, Cct7, Nrgn, Gucy1a1, Xpo1, Prim1, Ern1, Snord14e,
Tap1, Tomm6, Micos10, Timm23, E2f1, Sec61b, Tex2, Scarna13, Magt1, Dctd, Traf3ip2, Wdhd1, Lsp1, Srm, Snrpd3, Gng11, Arhgap6, Tubb4b, Dnajc9, Kpna2, Pole, Cct6a, Mrps28, Lmnb1, Ldha,
Gm6793, Lcp1, Lig1, Nudc, Slc13a2, Nutf2, Timm13, Actg1, Tap2, Dnajc15, Gbp6, Calm1, Cse1l, Naa50, Rbbp7, Lancl2, Coro1a, Mlec, Laptm5, Cdk4, Serf2, Adgre5, Odc1, Fut8, 9030619P08Rik,
Ndufb6, Cks1b, Cops3, Parvg, Hspe1, Gm10481, Pclaf, Aldh2, Paics, Krtcap2, Ptp4a3, Psme2, Ywhaq, Nop10, Ywhae, Dek, Pdia3, Hmga1b, Ccdc38, Ostc, Psma7, Mif, Pycard, Fyb2, Dctpp1,
Ssr3, Ptges3, Hsp90ab1, Gm6981, Ybx3, Hspd1, Anp32e, Anxa6, Jdp2, Syce2, Atic, Cacybp, Bag1, Chad, Txn2, Psmb2, Gbp4, Hdlbp, Slc25a5, Actb, Clnk, AU019823, Ssrp1, Pnp2, Dkc1,
Abcg3, Cyb5a, Fmnl2, Hsp90aa1, Gnl3, Tuba1c, Set, Fam162a, Psmb9, Mrto4, Cope, Srsf6, Pitpna, Itgam, Mcm2, Sec61g, Itih5, Hspa5, Mrpl12, Pnp, Anp32b, Rsl1d1, Rftn1, Mcm6, Alox5ap,
Rbm3, Nme1, Ahcy, Fkbp2, Chaf1a, H2az1, Pgk1, Cox7b, Pik3cd, Creb5, Nup210, Prdx1, BC005685, Rgs18, Gm12070, Hnrnpdl, Tbxas1, Nop58, Ak2, Tmem14c, Kars1, Tmed2, Thbs1, Nme2, Syncrip,
Psmc3, Spcs3, Txn1, Siva1, Stt3a, Gapdh, Gorasp2, Nop56, Orc6, BC147527, Eif5a, Dnmt1, Ran, Snrpd1, Serbp1, Dut, Ybx1, Atp5mc3, Hipk1, Arpc2, Gm6682, Rs5-8s1, Slc16a12, Tipin, Anp32a,
Snrpa, Cux1, Snord14d, Pa2g4, Ppm1g, C1qbp, Tra2b, Chlsn, Eif3a, Capzb, Srsf2, Cd180, Ipo7, Tk1, Gpx1, Tubb5, Tuba1b, Cnot9, Snd1, Pygm, Nap1l1, Snora23, Fbl, Trip13, Cpsf3,
Ssr2, Srpk1, Ttpa, Snu13, S100a4, Cfl1, Pcp4l1, Hprt1, Mcm5, Pdia6, Ahsa1, Pim1, Eif4g1, Atp5f1c, Psme3, Lgals3bp, Nedd9, Ilk, Cct3, Cct8, Fads2, Coxfa4, Trpc6, Gp9, Arhgdib,
Serp1, Pcna, Cdc14a, Jpt2, Lst1, Pik3r1, Gbp11, Cysltr2, Itgae, Gm5766, Eef1g, Bmal1, Rpn2, Pnn, Oasl2, Mrpl36, Ccna2, Ipo5, Tmx2, Spcs1, Morf4l2, Fyb1, Fxyd5, Gbp9, Ywhag,
Eftud2, Rmnd5b, Rtn3, Ergic1, Sema4a, Myl10, Hspa4, Snx5, Eif1ax, Nhp2, Ranbp1, Cdc6, Gpx3, Bkgd, Hnrnpf, Taf10, Glrx3, Hmgb2, Plp2, Noc2l, Mcm3, Cct5, Dhx9, Fads1, Uhrf1,
Phb2, Rexo2, Fads3, Psme1, Trim14, Lax1, Selenoh, Mela

Down-regulated or lower (267):
Gm2026, Card19, Abcg1, Abr, Acyp1, Adgrg1, Adi1, Angpt1, Anxa5, Apoe, Arid1b, Art4, Avl9, BC028528, Bcl11a, Bgn, Bloc1s1, Camp, Ccnd2, Cd24a, Cd27, Cd34, Cd63, Cdk6, Cdkn1b,
Chd3, Cirbp, Cited2, Clec2d, Cmtm7, Cnn2, Cops9, Coro7, Cox17, Cox6b2, Cpne2, Crebbp, Crip1, Crlf2, Crtc2, Csnk1e, Cstb, Ctla2a, Ctla2b, Ctsl, Dach1, Dapp1, Dazap2, Ddah2, Ddx5,
Dkkl1, Dpf2, Dusp1, Egr1, Eif3k, Eif4ebp2, Emp3, Erdr1x, Erg, Erich1, Esam, Etv6, Eya2, F2r, Fam120aos, Fau, Fli1, Fnbp1l, Foxj2, Foxo3, Foxred2, Ftl1, Galnt6, Galt, Gata2,
Gcnt2, Gimap6, Glul, Zfp1003, Gm14434, Ubb-ps, Gm2a, Gm5859, Gm6710, Gm3892, Gstm1, Gstm5, H1f0, H1f2, H2-Aa, H2-Q6, H2ac15, H2ac21, H2ac6, H2ac7, H2bc13, H2bc14, H2bc6, H2bc7, H2bc8,
H3f3b, H3c10, H3c11, H3c3, H3c4, H4c1, H4c14, H4c16, H4c2, H4c3, H4c4, H4c8, H4c9, Hba-a1, Hbb-b1, Hbb-bt, Hid1, H2ac22, H2ac23, HIST1H2AP, H2bc23, H2ac18, H2ac19, H3c13, Hnrnph3,
Ier2, Ier3, Ifitm1, Igfbp4, Inka1, Insig1, Iqgap2, Jun, Jund, Kctd1, Khk, Kit, Klhl24, Klk8, Kmt2a, Krt18, Lamp2, Lamtor4, Lat, Lat2, Lgals1, Lmo2, Ltb, Maged1, Map1lc3b,
Marcks, Marveld1, Mdga1, Meis1, Mir21a, Mir692-1, Mllt3, Mpl, Mpo, Msi2, Muc13, Myb, Myct1, Myl12b, Ndrg1, Nfe2, Nfix, Nipsnap2, Nkg7, Nop53, Nupr1, Ocrl, Ogt, Paip2, Pan3,
Pbx1, Pdk2, Pdzk1ip1, Pf4, Pfdn5, Phpt1, Pitpnc1, Plcb2, Plek, Plxnc1, Pnrc1, Procr, Prr13, Prtn3, Psenen, Ptms, Rab37, Rabac1, Ramp1, Rap1b, Rbm38, Rbp1, Rec8, Rela, Ripor2,
Rmrp, Rn4.5s, Rnu2-10, Snord3a, Snord3b4, Rpl21, Rpl23, Rpl28, Rpl3, Rpl35a, Rpl36, Rpl38, Rps14, Rps19, Rps26, Rps27rt, Rps28, Rps29, Rps5, Runx1, Runx3, S100a11, S100a8, S100a9, Scarna17,
Sdcbp, Septin9, Serinc3, Serpinf1, Shisa5, Sirpa, Slc22a3, Slc2a3, Smad3, Smim24, Snord118, Snord32a, Snord49b, Sox4, Sp1, Spn, Tal1, Tcn2, Tfr2, Tmbim1, Tmem223, Tmem40, Tmsb10, Tnfrsf13c, Tns2,
Trim47, Trim56, Trmt112, Txnip, Uba52, Ulk1, Uqcrh, Use1, Vamp5, Vamp8, Vat1, Vezf1, Vim, Ypel3, Zfp36, Zfp36l2, Zfpm1
